Gene list: saccharin
Species: Homo sapiens
Database: Harmonizome dataset LINCS L1000 CMAP Chemical Perturbation Consensus Signatures
Description: A 1,2-benzisothiazole having a keto-group at the 3-position and two oxo substituents at the 1-position. It is used as an artificial sweetening agent. (Chemical Entities of Biological Interest Ontology, CHEBI_32111)
Set type: small molecule perturbation
Association: gene-small molecule associations by differential expression of gene following small molecule perturbation
Measurement: gene expression by L1000 assay

Increased expression (2):
- STAP2 (signal transducing adaptor family member 2)
- INPP4B (inositol polyphosphate-4-phosphatase type II B)

Decreased expression (2):
SIRT3, C2CD2
